# TRPM5 knockdown 96h HT29

Organism: Homo sapiens
Source: Enrichr library L1000 Kinase and GPCR Perturbations
Set type: genes differentially expressed after knockdown, knockout, mutation or overexpression of the named gene
Resource: https://clue.io/

Up-regulated or higher (300):
DRD4, CRYGB, CEACAM5, RBCK1, METTL18, ZNF571, YIPF3, KDM7A, IFNA10, RPP38, ATG10, FMO6P, PDHX, WWOX, PEX11A, SEMA4G, NT5M, RALGAPB, LOC388796, ZCCHC2, NDUFA8, PLD2, SIK3, HSPBAP1, SPOUT1,
SLC35F5, RIPOR2, SLC17A9, IPPK, NPDC1, RAC3, GLRA2, ZNF14, NHEJ1, PRDM1, XYLB, COL2A1, PRKAB2, ZNF606, PDHB, GDF11, UQCR11, C2orf72, CHMP6, NELFCD, GABARAPL3, SNRNP200, KLHL7, AKIRIN1, RASSF7,
H2BC13, PTTG3P, TRMT1, SNAP23, CYP3A43, KCTD17, FUT5, BRAP, SLC25A22, PSRC1, RPL24, CCPG1, TLR6, RAD9A, CAB39L, TESMIN, ARHGAP44, HCG26, CD7, CEACAM7, POLM, DNAJC16, USP6, OR7C1, PTGES2,
CEP43, IMPG2, KRT6A, PAX8, HEYL, FAM174C, SSR2, NPY1R, RARS2, CEP41, OSBPL2, PARL, IRAK4, TRPV5, SERPINB13, ZMYM5, CDKL2, LIME1, SMYD2, BBS9, DMWD, FXN, DLX4, CIRSR, PKLR,
MYC, ENTPD6, SSX2IP, KLF12, HERC3, KIF17, PDCD1, C3AR1, EIF3H, EXOC7, HOXC5, EIF4EBP1, OR7E19P, TTF1, ABAT, NUDC, CLCN2, NMRK2, CDC50A, ZNF280D, CXCR3, NACA, SEC14L1, SRP19, HDHD3,
ZCCHC14, SLC35A1, APBA1, SALL1, PPARA, PCDHB3, CEP131, TBX10, ALG3, NDUFA13, KLHDC2, PIGK, RPL36, U2AF2, CASKIN2, SLC2A9, RIC8B, BAZ2B, PNMT, ELK1, COL11A2, MCHR1, TAT, TRAF3, GPR25,
ULK4, HLA-DRB6, PLCB1, KRT37, DNAJB2, MED27, BIN3-IT1, CXCR6, RIPK1, OR10H1, SLC10A1, LAGE3, PSPN, MRGBP, DZANK1, ABHD6, PIK3C2A, CHM, PRKCE, ODR4, AAK1, SECTM1, TNFSF14, IFI44, KIAA0087,
RPL26L1, CBR3, RBM4B, ZNF446, AOAH, NMT2, SUCLG1, HCG9, LRRC31, NXPE4, CDK20, ANP32B, SETD1A, PSMB9, NEDD9, HRH2, GOLGB1, CSGALNACT1, SMAP1, ARID4A, MAST3, MVP, GNL2, ANKRD26, MIA2,
WASHC3, CINP, PES1, MCUB, FEZ2, MAPKAPK5-AS1, ATR, ANGEL1, FBXO34, FIP1L1, GRM8, C22orf46P, CGREF1, RPS19, FUS, RGS10, ABCC5, EBNA1BP2, RGR, CLEC1A, NYX, DCUN1D2, NUP160, LAG3, PRPH2,
UBQLN2, UPF1, SUPT3H, RALGDS, WNT6, MAN1B1, RALGPS1, SSX1, WWP2, STXBP3, C11orf58, EEF1AKMT2, SLC6A15, MAPK4, EPO, WBP4, MKRN3, SNRNP27, ST6GAL1, MRM3, IGHM, TMEM214, APOC4, SLCO1C1, LFNG,
KCTD3, RPL14, SMIM7, AQP8, SULT1B1, IFT122, LOC100499177, BEST2, MAGEC3, DMAC2L, RHOBTB1, PPP1R2C, GMPR2, LAMTOR5, PLEK, MTFR1, FBXO11, LY96, GREB1L, ATG3, ADRB3, ZMAT4, TAOK3, LINC00342, CLP1,
MNS1, PDCD4, MLL4, LSM6, TGFBR1, CNOT4, CLN3, SIRT3, DCAF1, CFTR, MMP14, RBM4, HSD17B7, ARL14, QSER1, POMP, RPAP3, ZNF592, PSMB10, TNFRSF10D, SP110, PECAM1, KCNIP1, ZNF7, MED4

Down-regulated or lower (300):
EFNA5, IKBKG, CDK4, RDH8, CSTF2, CRCP, ANXA9, RIMS3, MXD3, PBX2, UNC93A, AKT3, TAGLN2, PHF21A, PTPN9, NSDHL, PPP2R5D, XCR1, SHISAL1, ARF6, ASB1, NSMAF, PPFIA2, CDCA8, TDRD1,
RANBP1, GLRA1, H1-2, IGF2R, RAB40C, SCNN1B, IL10RB, ASF1B, EPN3, PIK3C2B, SERINC3, SCNN1D, NCAM2, FOXL2, CAV3, RBBP9, BTBD7, PRKG2, LOC155060, ART4, PSMB4, PRDM9, AANAT, CENPM, RIC3,
CAND2, OR10C1, ATP7A, NFIB, ASMT, ZMYM4, BRF1, NTN1, SSTR4, PALMD, PPME1, CACNA1F, CIITA, HSPA8, BANF1, MSC, GRIN1, STAG2, KCNA10, DNAI2, WSB1, FLRT1, ZBTB18, VAPB, SENP5,
IFNA6, H3-4, TRPM2, HACD1, NAGLU, CDC16, MKLN1, NUP88, EFCAB14, CSDC2, TGFB1I1, GPRASP3, SLC17A5, ANP32A, MAP2K2, CACNB1, TRPC2, HOXD12, SEMA3B, AGK, TMEM156, MAPK8IP1, RASGRF1, TTF2, DMPK,
MRM1, HSD17B14, DRICH1, DUSP3, EGR1, TNFAIP2, IL10, GATA2, RHBDD3, GUK1, H2BC3, DUSP9, TPT1, TSGA10, NRXN1, ASIP, TGM1, TRIM27, MAPK13, ARHGEF5, HTR4, FOXB1, RECK, ATMIN, LLGL1,
ACE2, GRM1, MACF1, NPTXR, FSTL4, PCDHA10, COL16A1, CABP1, CDC27, RBPJL, NRG2, AHCYL1, PRKN, HBD, CHIA, CDC20, ETV3, NFKB1, USP14, HEPH, SCN2B, ATP10B, CTTN, P4HB, MAGT1,
APOBEC3C, CCDC30, TMCO1, UBOX5, NCK2, CNOT9, CDC45, EFCC1, CNTLN, WDR4, TMEM164, GRIP1, DNMT3L, MCUR1, DGKQ, QPCT, LSM12, CADM3, RUNX1T1, AASS, SLC48A1, GPR27, ABCC8, XPNPEP1, PCDHA2,
DAZAP1, DPYSL2, SCIN, PRAMEF11, CCDC9, PAK2, FEN1, HLF, TBCE, MRS2, ARTN, RNF216, TACSTD2, HEXIM1, CACNA1H, MIP, ZSCAN32, TRMT61A, TFIP11, SMARCB1, DNAI1, LIMK1, BICRAL, FBP2, CYP39A1,
P2RX4, DHDDS, PDE6D, RXFP3, YWHAB, TBC1D29P, YAP1, P2RY14, KCNH1, ZNF286A, OTUD7B, MAPK11, LRRC37A4P, PAX3, BOK, ITGAE, CCAR2, MECP2, HOXA10, MTMR3, CEP55, GNL3L, KCNK10, SLC66A1, RPS16,
MYH15, EDA, ZNF202, TNR, AGO1, NBEAL2, SFI1, WNT8B, FRMD1, PPP1R37, LILRP2, PPARD, PADI4, TUBGCP2, ABCB4, EIF1, BCKDHA, SCGB1D1, H4C13, MYL4, GTF3A, RIBC2, IL21R, CNTFR, APH1A,
LMNB1, IRF1, FOXD3, LZTR1, RB1, SRRT, LMCD1, SFPQ, TNNI3K, KCNH2, PHF20, MTHFR, P2RX6, ACOX2, CACNA1S, STMN3, OVGP1, WDR70, POLD3, PRORP, LINC01711, EBAG9, ZNF302, IARS2, GJB3,
ZNF770, CLXN, LENEP, ERCC6L, SAMD4B, MYH14, PCBP1, ENO3, BFSP1, CFL1, ATP6V1G2, NRL, GNG13, IDE, PCDH1, AMPD2, GPBP1L1, INTS14, TNNC1, PCDHA5, CHP2, CALML5, EFCAB6, DTX2P1-UPK3BP1-PMS2P11, PXMP2
